# CPC014 HCC515 6H-hy-10518-10.0

Organism: Homo sapiens
Source: Enrichr library LINCS L1000 Chem Pert
Set type: genes differentially expressed after treatment with a drug or compound
Resource: https://clue.io/

Up-regulated or higher (114):
ABHD2, ACAA2, ACAD8, AGER, AGRN, ALOX5AP, APOA1, APOE, ARHGAP11A, ARHGAP33, ASB4, ATF7IP, ATOSB, ATP2B1, BBIP1, BCL6, BCLAF1, BRIX1, BZW1, C11orf71, C2orf68, C2orf72, CACNA1I, CADM4, CAPG,
CARTPT, CCDC59, CCDC81, CCND2, CCR1, CCT8, CEACAM3, CIZ1, CLASP2, CLCN4, CLTA, CLTB, COPZ1, COX5A, CR2, CSF2RA, CYP1A2, DNAJC22, DOCK9, DRP2, EEF1D, EFR3B, EI24, EIF2B3, ELP4,
ENDOU, EPS8, EPS8L2, FAIM, FBXL12, FBXO24, FRS2, GNG5, GPR85, GTF2E2, HLF, HSPB6, HSPG2, HUNK, HUS1, IDH3G, IER3IP1, IFI44L, IFT81, IL17RC, ITGB4, ITM2B, KCND3, KIF18B, LDHC,
LDLR, LDLRAP1, LHCGR, LIG3, LOC100287387, NCK2, NFIB, NOX4, NPBWR2, NPEPL1, NR0B1, NR0B2, NRXN2, PDGFA, PHC1, PKLR, PMP22, PPP2R5D, PRCP, PTPRC, REEP4, RPA1, RREB1, SBSPON, SHTN1,
SMC3, SYNRG, TADA3, TAF1A, TBC1D1, TBC1D31, TCF12, TG, TRPM3, UTP14A, WNT7A, WSB2, ZNF148, ZNF329

Down-regulated or lower (139):
MAP2K5, PSME2, ARHGAP35, GABRB2, SLC35A1, FLT3LG, ANO1, ECH1, SPAG7, GJC2, CDHR1, GAP43, ATP6V1C1, ERAP1, NNT, AUP1, ATP2B4, SH3BP5, IPO13, DEPP1, DDX41, ELAC1, GFPT1, AVPR1A, ADCY10,
FKBP8, HR, GABRA4, ANKRD10, PRKAR1A, STAT5B, AKT3, CEP170, FDFT1, PCBD1, ATXN7L1, CALU, BHLHE40, JMJD6, DSP, CTRL, EGFR, CYP4A11, GNAT1, PHGDH, AKR7A2, BCR, LSM14A, EPAS1, CELF2,
EFCAB11, CSF3, COPS7A, ERLIN1, GRM1, DMAC2L, KHDC4, ASXL1, ELK4, CHD3, FCHSD2, ASMT, CTSF, NMT1, FLAD1, CHRNG, GLRX, ANXA5, KIF14, DENND5B, CTSD, GDNF, GRB10, DLEU1, GARRE1,
LIPA, TIMP2, KIF5C, EED, BMP7, AIPL1, RHOV, CAMK1G, DNAJA3, CASP10, CDC37, RAC2, AMACR, ZNF586, HROB, JADE2, SYNE2, CRKL, CCNL1, SQOR, AQP1, CDH1, CREBBP, AQP4, CDH15,
NTRK2, DNAH9, ASMTL-AS1, SFN, TAT, FLOT1, CYBB, PCM1, CUL9, CCNT2, GALNS, CROCC, CCKBR, C6orf62, CEP57, CKB, CYP27B1, ADAM11, CASP3, WASHC5, RXYLT1, DKK3, OXA1L, EDNRB, FGF21,
MNAT1, KAT6A, ARHGAP25, CRIM1, GNAS, ARMC9, DEPDC5, PLSCR3, FAM184A, EEF1A1, HOPX, CREBZF, BNIP1, FOXN1
